# SLC23A1

Organism: Homo sapiens
Source: Enrichr library LINCS L1000 CRISPR KO Consensus Sigs
Set type: genes differentially expressed after knockdown, knockout, mutation or overexpression of the named gene
Resource: https://maayanlab.cloud/sigcom-lincs/#/Download

Up-regulated or higher (245):
PRDX2 CETN3 LAMP5 MS4A3 MSN MSX1 SCRG1 HNRNPAB VBP1 ALPL SFTPB LBR PRMT2 PRR5L SRGN CPA3 CD48 CEACAM6 CLDND1 METRN RBM34 LMNB1 FCGR3B FOXF1 HDAC6
ANO1 HBB RAPGEF5 SLC6A8 TMEM47 PPARG ADCY3 STOML2 SLC25A5 GINS3 GPR171 DCXR KIF20A DHFR FEZ1 PDCL RPS6KA2 NCAPG2 DAXX CDCA4 KIF15 NCAN SLC4A4 HELLS MRPL16
GPI RHOH CDKN1B AKR7A2 ITM2C TPBG AK4 MTHFD1 ST6GAL1 SLC17A3 CHEK1 NPRL2 PRKD3 CACNA2D2 PDZK1 HMGB3 TK1 LSM5 LPAR1 BHMT POLE2 NCAPH GRHPR UGT2B17 PSMD10
CIT CENPN AMZ2 PRODH FBXO5 LTBP1 HADH LIG1 NDUFB6 CSPG5 TFF3 B4GAT1 KIF23 PARPBP RCN2 SAMSN1 RASSF2 RGS1 FABP1 ADORA2B RNASEH2A PTPRD CISH NTRK2 AQP4
ALDH1A2 IRX5 HOXC6 SAP30 CLC MYBL1 ARL6IP1 AUTS2 TMEM63A OLFM1 NUDT21 LPXN PSRC1 MKI67 MDFIC SKP1 BIRC5 NME4 NDN RMI1 PLK1 WDR76 NRGN RBBP8 CDCA3
TMEM204 GINS2 NRN1 HS3ST2 GINS1 FN3KRP LYPLA1 TFDP1 CA2 PBK UNC13B MPO TUBB HSPA13 PRC1 SORL1 TNFAIP6 MAPT VPS28 DLGAP5 CCL4 STOM CEBPA NEMP1 HOPX
EGR2 RAD51AP1 ADIRF CDC20 ID2 PRIM1 MGST3 DEFA4 ADO HPF1 SHCBP1 PPIH DYNLT1 CYTIP FASN HAT1 TMSB15A PLAT SLC2A4RG FKBP14 CBX1 MEX3D LAGE3 RFNG ASF1A
DTYMK AQP1 TEX30 OIP5 CPOX SERPINA6 SPARC DNAJA3 FIS1 CEACAM8 WDHD1 ACAT2 FANCG CETN2 PSMC3IP MYH10 THYN1 VRK1 NAT1 ETNPPL FTO IMPDH2 CDKN3 MELK SPAG5
ISYNA1 IGFBP4 SLC25A15 FBXO11 TDP1 ADAT1 STK17A HOXC10 LDB2 CCNF CRYZ GGH CKS1B CXCL14 FGFR3 ANXA6 RPS26 ZW10 GALNT10 RPA3 CDH11 SPC25 ATP8B1 MAB21L2 KLRB1
LAPTM5 CYP4A11 RNASE1 SFTPA2 ELANE LY6H CLCA1 MT1E UBL4A NTS S1PR1 ARL3 SCD FOXM1 COPS7A TXNDC9 SULT1E1 FANCI TIMELESS PPBP

Down-regulated or lower (245):
AACS, ACSL1, ACTA1, ACTC1, ACTN2, ADAMTS1, ALDH1A1, ALOX5, ANKRD28, APOD, ARHGEF3, ASNS, ASS1, ATF3, ATP2A1, AZGP1, BASP1, BIK, C1S, C3, CALML5, CAP2, CCL20, CCN2, CCN3,
CD14, CD163, CD55, CDC34, CDKN1A, CFB, CHAC1, CHGB, CHMP4A, CHPT1, CKM, CKMT2, CLU, CNPY3, COCH, COL15A1, COQ8A, CP, CRYAB, CSRP3, CSTA, CTSA, CXCL10, CXCL11, CYP1B1,
DCN, DCT, DDX60, DEPP1, DEPTOR, DES, DLC1, DLK1, DNAJB1, DNAJB2, DNAJC12, DNM1L, DPP4, DSP, DUSP1, DUSP10, ECM1, ELOVL4, ENO3, EPS8L2, ERBB3, EXT1, FGG, FHL2, FILIP1L,
FOSB, GABRP, GADD45A, GALNT7, GBP2, GCNT3, GNG11, GPRC5A, GPRC5B, GPX3, GRN, HDAC9, HERC6, HMGCS1, HS2ST1, HSPA1A, HSPA6, HSPB1, HSPB8, HSPH1, IER5, IFI27, IFI35, IFI44, IFI44L,
IFI6, IFIH1, IFIT1, IFIT3, IFRD1, IL32, INAVA, INPP4B, IRS1, IRS2, ISG15, ISG20, JUNB, KLF6, KLHL41, KLK11, KRT14, KRT16, KRT7, KYNU, L1CAM, LAMA2, LAMB1, LCN2, LEF1,
LGALS2, LIMK2, LPIN1, LRRC8D, LTF, LXN, LYN, LYST, LYZ, MB, ME1, MGST2, MLLT11, MLLT3, MMP7, MVP, MX1, MX2, MYBPC1, MYH3, MYL1, MYL2, MYO10, MYOF, MYOT,
NAMPT, NAV2, NEU1, NRCAM, NUPR1, NVL, OAS1, OSBPL10, OSR2, PARP12, PCP4, PDHX, PDZK1IP1, PDZRN3, PEG10, PEG3, PERP, PHYH, PLA2G2A, PLCB1, PLK2, PLXNB2, PLXND1, POLD4, PPL,
PPP1R15A, PRSS23, PRUNE2, PSAP, PSMB8, PSMB9, PTPRM, QPCT, RBM47, RCAN2, RELB, RIN2, RND3, ROBO1, RTN2, S100A4, S100A8, S100P, SCG2, SDCBP, SERPINB1, SERPINB2, SGCE, SH3TC1, SIK1,
SINHCAF, SLC2A6, SLC38A1, SLN, SLPI, SMPDL3A, SMPX, SOD2, SQLE, SQSTM1, SRD5A1, STAT1, STK26, SVIL, TACC2, TAP1, TBC1D8, TCIRG1, TENT5A, TES, TFPI2, TGFBI, THBS4, TIPARP, TM4SF1,
TNFRSF10B, TNFRSF21, TNFSF10, TNNC1, TNNC2, TNNI2, TNNT1, TPD52L1, TPPP3, TRIM22, TTN, TUBB2A, TUBB2B, TYMP, UCP2, USP18, VGLL4, VLDLR, VNN1, YBX3
